Gene list: KUC104547N
Species: Homo sapiens
Database: Enrichr library LINCS L1000 Chem Pert Consensus Sigs
Set type: genes differentially expressed after treatment with a drug or compound
Resource: https://maayanlab.cloud/sigcom-lincs/#/Download

Up-regulated or higher (244):
ABLIM1, ACACA, ACAT2, ACSL1, ADAMDEC1, ADCY2, ADGRE1, ADGRG6, AGT, AHNAK, AHNAK2, AHSG, ALDH3B1, ALDH5A1, ALDH8A1, ALOX5, APOA1, APOA2, APOD, APOH, AQP3, ARG1, ARHGDIB, ASRGL1, ATP6V1D,
BASP1, BCAM, C3, CALB1, CALML3, CALML5, CAST, CCDC86, CCDC88A, CCL19, CCNB1, CD74, CDH2, CFB, CHPT1, CLCA2, CLU, CNDP2, COBLL1, COL9A3, CPB2, CST1, CST6, CSTA, CTSH,
CX3CR1, CXCL14, CXCL9, CYP26B1, CYP51A1, DAPK1, DCT, DEFB1, DHCR24, DHCR7, DICER1, DLK1, DMXL2, DNAJC6, DOK5, DSC3, DSG1, DSP, DTX4, EAF2, EFHD1, EIF4G1, ELP1, EPB41L3, EPS8L2,
ERBB3, F5, FABP7, FADS1, FADS2, FARP1, FASN, FBN2, FBXO2, FCN1, FDPS, FGB, FGF13, FGF9, FLG, FN1, FOXC1, GALNT14, GAS2, GLDC, GOT1, HACD2, HMGCS1, HNRNPA3, HNRNPH3,
HOXC6, HPGD, HSPA2, HTRA1, IARS2, IDI1, IGFBP1, IPO13, ITGB1BP1, ITIH2, JAG1, KANK1, KLK10, KLK11, KLK5, KLK6, KRT1, KRT14, KRT5, KRT6A, KRT6B, KRT7, KRT81, L1CAM, LAPTM4B,
LARP1, LCN2, LEF1, LIPG, LMCD1, LPIN1, LSS, MAGEA6, MAMLD1, MAP7, MARCKS, MATN2, MEIS1, MFAP5, MITF, MME, MS4A1, MSMO1, MTCL1, MTUS1, MXRA5, MYH10, NAT1, NCOR2, NEBL,
NNMT, NOTCH2NLA, NOVA1, NPIPA1, NQO2, NR3C1, NSDHL, NTS, NVL, OSBPL3, PAH, PAX5, PCSK1, PDZK1, PFN2, PI3, PITX1, PLK1, PLXNC1, PNMA8A, PNPLA3, PODXL, POPDC3, POU2AF1, PPARGC1A,
PPL, PSMD2, PTGDS, QPCT, RBP4, RDH11, RETREG1, REXO2, RFTN1, RGS13, RHCG, RIPOR2, RRBP1, S100A11, S100A12, S100A14, S100A2, S100A7, SAFB2, SCD, SCEL, SCGB2A1, SCNN1A, SELENOP, SEMA5A,
SERPINA1, SERPINB2, SF3B2, SLC1A1, SLC27A2, SLC44A1, SLC47A1, SMARCA1, SORL1, SOSTDC1, SPINK5, SPOCK2, SPON1, SPRR1B, SQLE, SSBP2, STAP1, SULT1C2, TACC2, TACSTD2, TGFBR3, TJP2, TLR4, TMCC1, TNFAIP2,
TNFRSF11B, TNFRSF17, TNS3, TPH1, TRIM29, TRPS1, TSC22D1, TXNDC9, TYRP1, UCP2, UGT2B28, USP7, VAT1, VCAN, WT1, XPO7, ZIC1, ZNF185, ZW10

Down-regulated or lower (238):
A2M ABCG1 ACP5 ADAM12 ADAM9 ADGRL4 AGA AKAP12 AKR7A2 AKR7A3 ANO1 AOC1 AP2S1 APOBEC3G AREG ASPH ATP2A3 AZGP1 B4GALT3 BTG1 C1QA C2CD5 CA2 CASP2 CAV1
CCK CCL4 CCL5 CD1C CD300A CD320 CD40 CD44 CD69 CDC20 CDK5 CEACAM6 CHMP4A CITED2 CLDN4 CLEC11A CNN3 CPM CSRP2 CXCL8 CYP2J2 DCUN1D4 DDOST DDX60 DKK3
DNAJB14 DPM3 DUSP1 DUSP5 ECHDC2 EDN1 EFNB2 EIF5A ELF5 ENTPD1 EPS8 ERAP2 ETNK1 FAM149A FAR2 FCGRT FEZ1 FGL2 FIS1 FXYD3 GALNT12 GALNT6 GALNT7 GBP1 GJA1
GLIPR1 GLUL GOLT1B GPX1 GREM1 GRK5 GSAP GSN GSTK1 GSTM3 GSTT2 GTPBP8 GZMA HERC5 HERC6 HILPDA HMOX1 HSPA6 IDO1 IER2 IFI27 IFI44 IFI44L IFI6 IFIH1
IFIT1 IFIT3 IFRD1 IFT20 IGFBP2 IL10RA INPP5F ISG15 ITGA4 ITGAE ITPR1 IVNS1ABP JUN KAT2B KCNK3 KIAA0753 KIF5C KRAS KRT19 LBH LPIN2 LSM5 LY6E MAD2L1 MAP1LC3B
MAP4K4 MCOLN1 MDK MEIS2 METAP1 MGST3 MKRN1 MMP12 MT1E MT1F MT1M MX1 MXI1 MXRA7 NBL1 NDUFA7 NETO2 NID2 NKG7 NLRP2 NMRK1 NR4A2 OAS1 OAS2 OASL
OLFM1 P4HB PAK1 PAN2 PARM1 PARP12 PARP8 PDE2A PDLIM4 PENK PHLDA1 PIN1 PLEKHO1 PLK2 PLTP PLVAP PNKP PPP2R5E PRDX2 PRF1 PRKAR2B PRKCB PTP4A1 PTPRN2 QSOX1
RAB11FIP1 RALGDS RAMP1 RARRES1 RBP1 RCAN1 RESF1 RFC5 RGS1 RGS10 RGS4 RHOC RNF141 RPL10 RPS4Y1 RSAD2 RTN2 RTP4 SAT1 SCAND1 SDS SELENBP1 SELENOW SERPINE2 SFTPA2
SFTPC SH3BGRL SH3BGRL3 SLC12A2 SLC16A1 SLC4A4 SMAGP SMURF2 SORBS2 SP100 STC2 STEAP1 STK17A STK39 STX3 TENT5A TFF3 TFPI2 TGFBI TGFBR2 TMEM158 TMEM62 TMSB15A TREM2 TRIB3
TSPAN13 TSPAN5 UFM1 VAMP5 VCAM1 VPS28 VPS37B VPS41 XAF1 XCL1 ZFPM2 ZNF124 ZNF32
